Organism: Homo sapiens
Source: Enrichr library LINCS L1000 Chem Pert Consensus Sigs
Set type: genes differentially expressed after treatment with a drug or compound
Resource: https://maayanlab.cloud/sigcom-lincs/#/Download

Up-regulated or higher (248):
AGT, SPON1, GAS1, ADGRG2, CARMIL1, TFDP1, CXCL3, ANXA3, SMC1A, SCUBE2, RAB4A, ACKR3, PSCA, ID4, PFKP, CYTL1, WDR1, PRDX6, ANGPTL2, PBK, PAN2, MERTK, SRI, MFAP3L, PPARG,
ITSN1, GLUD1, SLK, FUBP1, SERPINI1, SORL1, ARGLU1, PDZD2, PLVAP, HNMT, HMGN5, RGS1, TXNL4A, NKX2-2, CHN2, TNFAIP6, MMP10, PUF60, ANPEP, NEFH, NUDT4, GBP2, PLA2G2A, KLHL21, CLDN10,
MCAM, GNAI1, NID1, ME2, ARID4B, ATG3, MARCKSL1, FGFR3, CEBPA, SH3TC1, KCNJ16, POGLUT2, CPVL, GAS2L1, MAT2B, SOX9, TCTN3, ITGA6, CD40, PAX6, TJP2, DENND5A, ASPA, TSC22D1, CDCA4,
SORD, ANO1, PLAU, PCDH9, E2F2, FABP5, TNFSF4, IGF2BP3, BHLHE41, ADIRF, PCMTD2, ARG2, PPP2R2B, ATOX1, IFRD2, PAK1, GBP1, HMGA1, DAPK1, F2RL1, COL10A1, PECR, BASP1, SLC2A5, CCL4,
CD93, FZD6, PKIA, SEMA6A, FEZ2, HOXB2, SPOCK1, CHL1, MUC16, ITPRID2, NPTXR, PDLIM4, TM4SF1, HSP90AA1, MSX1, ALDOC, TPI1, GNAS, DNAJA3, ENPP1, PDE1A, CD99, ZFPM2, ID3, ADGRE2,
FRZB, CDH5, GPR37, CADM1, SAT1, SCGB2A1, CSNK1A1, CD36, PPIF, PER3, AQP3, DCLK1, SLC22A4, HNRNPM, MAP1LC3B, TNFRSF10B, LGALS3BP, LDHA, XPO7, CLGN, GLUD2, C1QTNF3, NRCAM, ALPP, VPS13C,
EPYC, LRP4, LOXL2, INHBB, PLXNC1, NLGN4X, CDK6, PLAAT3, ABHD3, SNAP25, NTRK2, MRPS14, CPE, CXCL10, FASN, DNAJC12, HAT1, PTGER4, NFIB, TSPAN8, CCNG1, TAB2, LAPTM4B, SPARCL1, MAST4,
CXCL14, BST2, PEBP1, L1CAM, DPYSL3, PRR5L, CD200, RGS5, GPRC5C, COL7A1, ABCC4, CXCL9, CCN3, LAMA5, SELENOP, SEZ6L2, MTUS1, EPHA3, ALDH4A1, ATP9A, NVL, GNG11, WASHC4, ATF3, TAF9B,
VAMP5, FOXF1, CDR2L, SCG2, STOM, HINT1, PPP3CA, RASSF4, MDFIC, CA2, DPP4, SLIRP, CXCL13, AKR7A2, KLK7, GIMAP6, CXADR, MATN2, MLLT3, VCAM1, BACE2, HEY1, ASRGL1, NUDT6, BAALC,
G3BP1, IFIT1, CHST1, FCGBP, HSPA1A, SPARC, SCML1, MSLN, SST, RUNX3, MGLL, CASP7, RBP1, NPY1R, RPS4Y1, CRIP2, COX7C, RGS10, GMPR, TM9SF3, ITM2A, S100P, CORO1A

Down-regulated or lower (243):
PPP1R3C, UGP2, SERPINB2, CRCP, EIF1B, VDAC3, CASP10, SFTPD, PTGIS, IL32, GAS6, TAGLN, ASNS, RNF167, P2RX5, RUBCN, MEA1, LIMCH1, SFTPA2, ESRP2, F3, SEC23B, SPRR1B, AREG, MRTFB,
AKR1C2, S100A9, ENC1, CASP2, BPIFA1, TXNDC9, AKR1B10, IGFBP6, STK26, SEC24D, PMM2, ACTA1, CLTB, VIM, TUBB6, SDC1, STK38, ISG20L2, CYP1B1, ATP10B, FCN3, SLC2A6, TMC5, RGS4, HSPH1,
POLE3, GPRC5A, KRT14, LPCAT1, ABAT, FCGR2B, ABL1, PLEKHJ1, CHMP4A, JMJD6, HDAC9, SLC7A5, BEX1, LAMP3, NDNF, CCL18, TMEM45A, MAD2L1, FCER1A, MTMR1, GSE1, PLSCR3, S100A14, RAB25, EREG,
MYH11, CFD, VEGFA, ADAMTS1, ESR1, ITGAM, DSG3, GSTP1, SCGB1A1, DIO1, RBPJ, ZNF91, PRSS8, FBP1, CEACAM5, S100A7, AKR1C3, STC2, CSTA, TLR4, VASP, MARCO, CPA3, IRF6, CRNN,
CXCR4, TP63, RPL10, CA12, MS4A1, AKR1C1, PSEN1, CHAC1, PPP2R3C, PLPP3, MGP, CRYM, TPD52L1, CYP4B1, VNN1, CERS6, CLDN7, SERPINE2, RND3, CDH3, NIP7, SEMA4A, TPSB2, VTCN1, HOPX,
MINK1, ITGBL1, CFTR, PRAME, DENND1B, SFRP1, UGCG, S100A8, IGFBP5, DKK1, SULF1, TNNC2, PRPF4, DMBT1, FGR, IER5, TGFA, RYBP, SFTPC, HMG20B, LMO4, STAC, PPP2R5E, COG5, TAF15,
ECM1, SOCS1, PYCARD, RASGRP1, ALOX5AP, AP5M1, CISH, ZBTB38, IL6, OTUB1, ARMCX6, SCNN1B, CYP1A2, CSRP1, CEACAM6, KRT6A, MSMO1, FASTKD5, DNMT1, FZD2, ARPP19, PTPRO, NFATC3, LMOD1, SEMA3C,
SPRED2, HPGD, G6PD, MYB, ATP2B1, RNH1, FBN2, DSP, ACTC1, FAM3C, SEL1L3, PLIN3, MAP2K1, LTF, KLRB1, CYB5A, ADGRL2, USP7, DUOX2, TPSAB1, ACTN1, GGA2, CD52, NPRL2, ADARB1,
TTN, OPN3, ZNF44, ERBB4, CYP51A1, CRYBG1, SP140L, KLHL2, CYP2A6, WFDC2, DNAJC7, HMGCS1, CCL13, MYBL1, IKBKE, TBC1D9, ABCA3, CCL20, XBP1, PENK, TNNC1, POLR1D, CEACAM1, CD209, IPO13,
TP53I3, IL1R1, TGM2, ADAP1, KMO, MAOA, RHCG, DNAJB9, SERPINB3, CAMKK2, EFEMP1, IL17RB, CPM, RNF125, TLK2, HSPB7, AKR1B1, MIOS

Gene set: GS-39783
